CPC005 PC3 6H-thioridazine hydrochloride-10.0
Homo sapiens, Enrichr library LINCS L1000 Chem Pert

Set type: genes differentially expressed after treatment with a drug or compound
Resource: https://clue.io/

Up-regulated or higher (25):
- ADSL (adenylosuccinate lyase)
- AURKA (aurora kinase A)
- CASP10 (caspase 10)
- ADAMTS8 (ADAM metallopeptidase with thrombospondin type 1 motif 8)
- DRD1 (dopamine receptor D1)
- HTR5A (5-hydroxytryptamine receptor 5A)
- EDA (ectodysplasin A)
- CGREF1 (cell growth regulator with EF-hand domain 1)
- L1CAM (L1 cell adhesion molecule)
- HADHA (hydroxyacyl-CoA dehydrogenase trifunctional multienzyme complex subunit alpha)
- CDT1 (chromatin licensing and DNA replication factor 1)
- ADH5 (alcohol dehydrogenase 5 (class III), chi polypeptide)
- AGRN (agrin)
- CACNB2 (calcium voltage-gated channel auxiliary subunit beta 2)
- BMAL1 (basic helix-loop-helix ARNT like 1)
- PRPF18 (pre-mRNA processing factor 18)
- GNB5 (G protein subunit beta 5)
- VAV3 (vav guanine nucleotide exchange factor 3)
- ABHD2 (abhydrolase domain containing 2, acylglycerol lipase)
- CAPN6 (calpain 6)
- AZI2 (5-azacytidine induced 2)
- BCL6 (BCL6 transcription repressor)
- NOS3 (nitric oxide synthase 3)
- CH25H (cholesterol 25-hydroxylase)
- ATP2A3 (ATPase sarcoplasmic/endoplasmic reticulum Ca2+ transporting 3)

Down-regulated or lower (17):
ALMS1, ITGA8, NCK2, ITIH4, ZWILCH, ZWINT, ZXDB, RPA1, FBN1, NPEPL1, PKLR, FAM234B, RPAP1, SOX11, PIGH, WASHC3, RREB1
